Organism: Homo sapiens
Source: Enrichr library LINCS L1000 Chem Pert
Set type: genes differentially expressed after treatment with a drug or compound
Resource: https://clue.io/

Up-regulated or higher (62):
MAMLD1, CDKN1B, OXTR, HMGB2, N4BP2L2, FAM13A, GRB7, NGRN, TOB1, ATF3, LPL, TOM1L1, GADD45B, COL11A1, IL7R, CENPE, NFKBIA, CXADR, EGR1, CSRP2, ARID5B, CD36, TTK, TSC22D3, KDM3A,
KIF18A, SLC1A3, MYBL1, EDN1, ASPM, CDK12, SCGB2A2, SAT1, TOP2A, ARL6IP1, CENPF, KIF14, CRYBG1, SERPINA3, GARRE1, KIF20A, DTNA, KLF9, ANXA2, TNIK, AZGP1, DHRS3, CCNG2, HMMR, AMDHD2,
MYBPC1, YKT6, AURKA, GABBR2, ABHD4, BBOX1, RHOBTB3, NRGN, PIK3IP1, CCL2, SCYL3, TMT1A

Down-regulated or lower (60):
- LCN2 (lipocalin 2)
- DEGS1 (delta 4-desaturase, sphingolipid 1)
- GNAS (GNAS complex locus)
- COL5A1 (collagen type V alpha 1 chain)
- OLFM4 (olfactomedin 4)
- IGL (immunoglobulin lambda locus)
- COL6A1 (collagen type VI alpha 1 chain)
- COL6A2 (collagen type VI alpha 2 chain)
- MUC4 (mucin 4, cell surface associated)
- CDC25A (cell division cycle 25A)
- IGHM (immunoglobulin heavy constant mu)
- AKR1C3 (aldo-keto reductase family 1 member C3)
- B3GNT2 (UDP-GlcNAc:betaGal beta-1,3-N-acetylglucosaminyltransferase 2)
- MEIS1 (Meis homeobox 1)
- KAZN (kazrin, periplakin interacting protein)
- AIF1 (allograft inflammatory factor 1)
- GSTP1 (glutathione S-transferase pi 1)
- MXRA7 (matrix remodeling associated 7)
- CD24 (CD24 molecule)
- IGLL1 (immunoglobulin lambda like polypeptide 1)
- CLCA4 (chloride channel accessory 4)
- DDX17 (DEAD-box helicase 17)
- CTSH (cathepsin H)
- CEACAM5 (CEA cell adhesion molecule 5)
- TAX1BP3 (Tax1 binding protein 3)
- IGLJ3 (immunoglobulin lambda joining 3)
- COL4A2 (collagen type IV alpha 2 chain)
- PEG3 (paternally expressed 3)
- EPHX1 (epoxide hydrolase 1)
- COL4A5 (collagen type IV alpha 5 chain)
- AOC1 (amine oxidase copper containing 1)
- IGKV4-1 (immunoglobulin kappa variable 4-1)
- THAP11 (THAP domain containing 11)
- GATA2 (GATA binding protein 2)
- IGKV1-5 (immunoglobulin kappa variable 1-5)
- S100A9 (S100 calcium binding protein A9)
- ZMIZ1 (zinc finger MIZ-type containing 1)
- PTGER4 (prostaglandin E receptor 4)
- CEACAM1 (CEA cell adhesion molecule 1)
- CEACAM6 (CEA cell adhesion molecule 6)
- SFN (stratifin)
- HPGD (15-hydroxyprostaglandin dehydrogenase)
- KLF4 (KLF transcription factor 4)
- DEFB1 (defensin beta 1)
- ARL4C (ARF like GTPase 4C)
- EDNRA (endothelin receptor type A)
- FLNA (filamin A)
- SIK1 (salt inducible kinase 1)
- IGKC (immunoglobulin kappa constant)
- GJA1 (gap junction protein alpha 1)
- STK39 (serine/threonine kinase 39)
- PLAC8 (placenta associated 8)
- PCP4 (Purkinje cell protein 4)
- NR4A2 (nuclear receptor subfamily 4 group A member 2)
- ADO (2-aminoethanethiol dioxygenase)
- ALDH3A2 (aldehyde dehydrogenase 3 family member A2)
- PRUNE2 (prune homolog 2 with BCH domain)
- ID1 (inhibitor of DNA binding 1)
- RARRES2 (retinoic acid receptor responder 2)
- RPIA (ribose 5-phosphate isomerase A)

Set: LJP005 SKBR3 3H-NVP-BEZ235-0.37
